Organism: Homo sapiens
Source: Enrichr library LINCS L1000 Chem Pert
Set type: genes differentially expressed after treatment with a drug or compound
Resource: https://clue.io/

Up-regulated or higher (64):
CARMIL1 EHD1 AKT1 BAX RAD50 HECW1 HCG4B NKAPD1 FAIM CREB1 VPS26C NOSIP FLJ42627 ASMT ITIH4 UBQLN2 EMC7 APOE CREB3L1 P4HTM FAM163A RPP38 ABCA5 GOLGB1 CHMP6
CPD SLC25A46 PAX4 PLCE1 TOR1A ARHGAP22 FLT1 ITGA4 ABCA6 PDGFRL SYK ENDOU NALF2 NSMAF CAV1 GYS1 ALDH3A2 NOS3 TAF1A CDKN2D CAPG SLC35A1 NR1H2 LMO4 ARHGAP19
ASMTL FLNA FOXL1 CHIC2 CNOT4 CCDC177 COX7C GHR XBP1 GOLGA2 ARPC2 CORIN GNL3L TLE6

Down-regulated or lower (51):
- COA1 (cytochrome c oxidase assembly factor 1)
- CENPS (centromere protein S)
- CHRNG (cholinergic receptor nicotinic gamma subunit)
- CHRNA4 (cholinergic receptor nicotinic alpha 4 subunit)
- C2CD2 (C2 calcium dependent domain containing 2)
- PVR (PVR cell adhesion molecule)
- KCND2 (potassium voltage-gated channel subfamily D member 2)
- CDK19 (cyclin dependent kinase 19)
- CAPRIN1 (cell cycle associated protein 1)
- TNFRSF21 (TNF receptor superfamily member 21)
- ABCC6 (ATP binding cassette subfamily C member 6)
- CLOCK (clock circadian regulator)
- HINT1 (histidine triad nucleotide binding protein 1)
- GFI1B (growth factor independent 1B transcriptional repressor)
- CALM3 (calmodulin 3)
- OR7E19P (olfactory receptor family 7 subfamily E member 19 pseudogene)
- BAD (BCL2 associated agonist of cell death)
- NTRK2 (neurotrophic receptor tyrosine kinase 2)
- LSR (lipolysis stimulated lipoprotein receptor)
- TIMM17B (translocase of inner mitochondrial membrane 17B)
- MYL9 (myosin light chain 9)
- ICAM3 (intercellular adhesion molecule 3)
- PPIA (peptidylprolyl isomerase A)
- BEND5 (BEN domain containing 5)
- ABCC8 (ATP binding cassette subfamily C member 8)
- DHRS7 (dehydrogenase/reductase 7)
- RECK (reversion inducing cysteine rich protein with kazal motifs)
- EID1 (EP300 interacting inhibitor of differentiation 1)
- IL1R1 (interleukin 1 receptor type 1)
- CD8B (CD8 subunit beta)
- NGRN (neugrin, neurite outgrowth associated)
- NRXN1 (neurexin 1)
- LY75 (lymphocyte antigen 75)
- CHL1 (cell adhesion molecule L1 like)
- DAXX (death domain associated protein)
- NR2E3 (nuclear receptor subfamily 2 group E member 3)
- PIGB (phosphatidylinositol glycan anchor biosynthesis class B)
- IFNA2 (interferon alpha 2)
- NRTN (neurturin)
- CNIH1 (cornichon family member 1)
- DENR (density regulated re-initiation and release factor)
- PAICS (phosphoribosylaminoimidazole carboxylase and phosphoribosylaminoimidazolesuccinocarboxamide synthase)
- BCL6 (BCL6 transcription repressor)
- TBC1D16 (TBC1 domain family member 16)
- STAT5B (signal transducer and activator of transcription 5B)
- PPFIBP2 (PPFIB scaffold protein 2)
- CAPNS1 (calpain small subunit 1)
- DYNC1LI2 (dynein cytoplasmic 1 light intermediate chain 2)
- NRSN2 (neurensin 2)
- APRT (adenine phosphoribosyltransferase)
- GAD2 (glutamate decarboxylase 2)

Set: CPC012 ASC 24H-BRD-K72615639-10.0
